# CPC016 A375 6H-methoxy-6-harmalan-10.0

Organism: Homo sapiens
Source: Enrichr library LINCS L1000 Chem Pert
Set type: genes differentially expressed after treatment with a drug or compound
Resource: https://clue.io/

Up-regulated or higher (4):
- CCDC93 (CCC complex scaffolding subunit CCDC93)
- LIMCH1 (LIM and calponin homology domains 1)
- GZMB (granzyme B)
- AURKA (aurora kinase A)

Down-regulated or lower (30):
- AGPAT2 (1-acylglycerol-3-phosphate O-acyltransferase 2)
- ALPK1 (alpha kinase 1)
- ATP6V0E1 (ATPase H+ transporting V0 subunit e1)
- CALCRL (calcitonin receptor like receptor)
- CTTN (cortactin)
- DNAJC6 (DnaJ heat shock protein family (Hsp40) member C6)
- DR1 (down-regulator of transcription 1)
- FAM234B (family with sequence similarity 234 member B)
- HSPH1 (heat shock protein family H (Hsp110) member 1)
- HUS1 (HUS1 checkpoint clamp component)
- IDH2 (isocitrate dehydrogenase (NADP(+)) 2)
- IDH3G (isocitrate dehydrogenase (NAD(+)) 3 non-catalytic subunit gamma)
- ITGA5 (integrin subunit alpha 5)
- ITGA6 (integrin subunit alpha 6)
- LOX (lysyl oxidase)
- LPCAT4 (lysophosphatidylcholine acyltransferase 4)
- MAP2K2 (mitogen-activated protein kinase kinase 2)
- MBNL1 (muscleblind like splicing regulator 1)
- MIS18A (MIS18 kinetochore protein A)
- MLNR (motilin receptor)
- NBR1 (NBR1 autophagy cargo receptor)
- NCR3 (natural cytotoxicity triggering receptor 3)
- PRAMEF11 (PRAME family member 11)
- RBMS1 (RNA binding motif single stranded interacting protein 1)
- SHTN1 (shootin 1)
- SRCAP (Snf2 related CREBBP activator protein)
- VIPAS39 (VPS33B interacting protein, apical-basolateral polarity regulator, spe-39 homolog)
- ZNF839 (zinc finger protein 839)
- ZNRF4 (zinc and ring finger 4)
- ZRSR2 (zinc finger CCCH-type, RNA binding motif and serine/arginine rich 2)
